Organism: Homo sapiens
Source: Harmonizome dataset DeepCoverMOA Drug Mechanisms of Action
Set type: drug perturbation
Association: gene-small molecule associations by differential expression of gene following small molecule perturbation
Measurement: protein expression by mass spectrometry

High expression (100):
- SEPTIN4 (septin 4)
- NALCN (sodium leak channel, non-selective)
- ALPK3 (alpha kinase 3)
- EPHA4 (EPH receptor A4)
- SET (SET nuclear proto-oncogene)
- SLC30A6 (solute carrier family 30 member 6)
- CKM (creatine kinase, M-type)
- P4HA1 (prolyl 4-hydroxylase subunit alpha 1)
- ANGPTL4 (angiopoietin like 4)
- CAV2 (caveolin 2)
- SUMO1 (small ubiquitin like modifier 1)
- TMEM135 (transmembrane protein 135)
- RPL26 (ribosomal protein L26)
- F13A1 (coagulation factor XIII A chain)
- RPL36AL (ribosomal protein L36a like)
- MRPS11 (mitochondrial ribosomal protein S11)
- ZMYM6 (zinc finger MYM-type containing 6)
- JAGN1 (jagunal vesicle mediated transporter 1)
- LASP1 (LIM and SH3 protein 1)
- SRSF4 (serine and arginine rich splicing factor 4)
- DYNLL1 (dynein light chain LC8-type 1)
- FLNA (filamin A)
- GAPDH (glyceraldehyde-3-phosphate dehydrogenase)
- TMED2 (transmembrane p24 trafficking protein 2)
- MOB1B (MOB kinase activator 1B)
- MRPL30 (mitochondrial ribosomal protein L30)
- SDF2L1 (stromal cell derived factor 2 like 1)
- RPL29 (ribosomal protein L29)
- ACTA1 (actin alpha 1, skeletal muscle)
- RPF2 (ribosome production factor 2 homolog)
- SHMT2 (serine hydroxymethyltransferase 2)
- TNFRSF12A (TNF receptor superfamily member 12A)
- EZR (ezrin)
- GRHL1 (grainyhead like transcription factor 1)
- TKT (transketolase)
- EIF1AY (eukaryotic translation initiation factor 1A Y-linked)
- LAP3 (leucine aminopeptidase 3)
- CCT3 (chaperonin containing TCP1 subunit 3)
- SEC23A (SEC23 homolog A, COPII component)
- TBL1XR1 (TBL1X/Y related 1)
- MYH9 (myosin heavy chain 9)
- RPL18A (ribosomal protein L18a)
- CHST15 (carbohydrate sulfotransferase 15)
- NUDC (nuclear distribution C, dynein complex regulator)
- TEN1 (TEN1 subunit of CST complex)
- UBE2O (ubiquitin conjugating enzyme E2 O)
- RPL23A (ribosomal protein L23a)
- RCC2 (regulator of chromosome condensation 2)
- NONO (non-POU domain containing octamer binding)
- PDP2 (pyruvate dehydrogenase phosphatase catalytic subunit 2)
- PKM (pyruvate kinase M1/2)
- FERMT1 (FERM domain containing kindlin 1)
- CTNND2 (catenin delta 2)
- PMM2 (phosphomannomutase 2)
- CDC23 (cell division cycle 23)
- PA2G4 (proliferation-associated 2G4)
- TBX3 (T-box transcription factor 3)
- PSMD1 (proteasome 26S subunit, non-ATPase 1)
- PDIK1L (PDLIM1 interacting kinase 1 like)
- TSN (translin)
- ATAD3A (ATPase family AAA domain containing 3A)
- ATP5IF1 (ATP synthase inhibitory factor subunit 1)
- RPL7 (ribosomal protein L7)
- VMP1 (vacuole membrane protein 1)
- TUBA1A (tubulin alpha 1a)
- HSPA8 (heat shock protein family A (Hsp70) member 8)
- PLEC (plectin)
- ABHD4 (abhydrolase domain containing 4, N-acyl phospholipase B)
- LGALS1 (galectin 1)
- BSN (bassoon presynaptic cytomatrix protein)
- RPS16 (ribosomal protein S16)
- DDN (dendrin)
- PSMD7 (proteasome 26S subunit, non-ATPase 7)
- GSTO1 (glutathione S-transferase omega 1)
- CROCC2 (ciliary rootlet coiled-coil, rootletin family member 2)
- MSH5 (mutS homolog 5)
- ME1 (malic enzyme 1)
- ITGA3 (integrin subunit alpha 3)
- HNRNPA0 (heterogeneous nuclear ribonucleoprotein A0)
- CASZ1 (castor zinc finger 1)
- PTPRD (protein tyrosine phosphatase receptor type D)
- H2BC18 (H2B clustered histone 18)
- RAVER1 (ribonucleoprotein, PTB binding 1)
- NOTCH3 (notch receptor 3)
- RAB10 (RAB10, member RAS oncogene family)
- ITGA6 (integrin subunit alpha 6)
- CPOX (coproporphyrinogen oxidase)
- SOD1 (superoxide dismutase 1)
- CYP1A1 (cytochrome P450 family 1 subfamily A member 1)
- CCT4 (chaperonin containing TCP1 subunit 4)
- CYRIB (CYFIP related Rac1 interactor B)
- TRIM28 (tripartite motif containing 28)
- MRPS16 (mitochondrial ribosomal protein S16)
- TACSTD2 (tumor associated calcium signal transducer 2)
- CCT5 (chaperonin containing TCP1 subunit 5)
- ADIRF (adipogenesis regulatory factor)
- RBX1 (ring-box 1)
- NSMCE4A (NSE4A component of SMC5/6 complex)
- MAT2A (methionine adenosyltransferase 2A)
- MSN (moesin)

Low expression (99):
- ZMYM1 (zinc finger MYM-type containing 1)
- WLS (Wnt ligand secretion mediator)
- CACNA1A (calcium voltage-gated channel subunit alpha1 A)
- TMEM175 (transmembrane protein 175)
- LTBP4 (latent transforming growth factor beta binding protein 4)
- RNF145 (ring finger protein 145)
- ARG2 (arginase 2)
- KLF2 (KLF transcription factor 2)
- RWDD2A (RWD domain containing 2A)
- DNAH9 (dynein axonemal heavy chain 9)
- MYH13 (myosin heavy chain 13)
- PSMC1 (proteasome 26S subunit, ATPase 1)
- RAD52 (RAD52 DNA repair protein)
- NFE2L3 (NFE2 like bZIP transcription factor 3)
- IL17RB (interleukin 17 receptor B)
- SAYSD1 (SAYSVFN motif domain containing 1)
- FDFT1 (farnesyl-diphosphate farnesyltransferase 1)
- CABLES1 (Cdk5 and Abl enzyme substrate 1)
- SARAF (store-operated calcium entry associated regulatory factor)
- EYS (EGF-like photoreceptor maintenance factor)
- ERMARD (ER membrane associated RNA degradation)
- SEZ6L2 (seizure related 6 homolog like 2)
- DNAJB12 (DnaJ heat shock protein family (Hsp40) member B12)
- MYH3 (myosin heavy chain 3)
- DNAJB14 (DnaJ heat shock protein family (Hsp40) member B14)
- CMC1 (C-X9-C motif containing 1)
- COL6A3 (collagen type VI alpha 3 chain)
- SLC39A8 (solute carrier family 39 member 8)
- SCNN1A (sodium channel epithelial 1 subunit alpha)
- ZNF33A (zinc finger protein 33A)
- KIAA1210 (KIAA1210)
- STK16 (serine/threonine kinase 16)
- ZBTB4 (zinc finger and BTB domain containing 4)
- SF1 (splicing factor 1)
- DNAJC5 (DnaJ heat shock protein family (Hsp40) member C5)
- ZNF142 (zinc finger protein 142)
- NF1 (neurofibromin 1)
- TNNC2 (troponin C2, fast skeletal type)
- MTMR4 (myotubularin related protein 4)
- ARAP2 (ArfGAP with RhoGAP domain, ankyrin repeat and PH domain 2)
- OSBPL2 (oxysterol binding protein like 2)
- ZBTB25 (zinc finger and BTB domain containing 25)
- TSPAN5 (tetraspanin 5)
- UBE2F (ubiquitin conjugating enzyme E2 F (putative))
- DBNL (drebrin like)
- GVINP1 (GTPase, very large interferon inducible pseudogene 1)
- GJC1 (gap junction protein gamma 1)
- CISD2 (CDGSH iron sulfur domain 2)
- ARL16 (ARF like GTPase 16)
- F3 (coagulation factor III, tissue factor)
- SLC25A39 (solute carrier family 25 member 39)
- ACSL6 (acyl-CoA synthetase long chain family member 6)
- MAP1LC3B2 (microtubule associated protein 1 light chain 3 beta 2)
- HDAC8 (histone deacetylase 8)
- SPEG (striated muscle enriched protein kinase)
- PRKCQ (protein kinase C theta)
- KCNN4 (potassium calcium-activated channel subfamily N member 4)
- JUN (Jun proto-oncogene, AP-1 transcription factor subunit)
- AADAT (aminoadipate aminotransferase)
- NR3C1 (nuclear receptor subfamily 3 group C member 1)
- SLC23A2 (solute carrier family 23 member 2)
- ZNF219 (zinc finger protein 219)
- ALG10B (ALG10 alpha-1,2-glucosyltransferase B)
- RETREG2 (reticulophagy regulator family member 2)
- POLR1D (RNA polymerase I and III subunit D)
- ZBTB5 (zinc finger and BTB domain containing 5)
- WHR1 (winged helix repair factor 1)
- ZNF711 (ZFX family zinc finger ZNF711)
- RGS19 (regulator of G protein signaling 19)
- GEMIN2 (gem nuclear organelle associated protein 2)
- FBF1 (Fas binding factor 1)
- ZMYND19 (zinc finger MYND-type containing 19)
- DCLRE1A (DNA cross-link repair 1A)
- RND3 (Rho family GTPase 3)
- CCDC14 (coiled-coil domain containing 14)
- ZDHHC23 (zDHHC palmitoyltransferase 23)
- CLK1 (CDC like kinase 1)
- ZNF658 (zinc finger protein 658)
- USE1 (unconventional SNARE in the ER 1)
- SLC39A7 (solute carrier family 39 member 7)
- PDE2A (phosphodiesterase 2A)
- MROH6 (maestro heat like repeat family member 6)
- XRCC5 (X-ray repair cross complementing 5)
- CHRNA5 (cholinergic receptor nicotinic alpha 5 subunit)
- MYC (MYC proto-oncogene, bHLH transcription factor)
- CDK2AP1 (cyclin dependent kinase 2 associated protein 1)
- BRWD3 (bromodomain and WD repeat domain containing 3)
- CPA4 (carboxypeptidase A4)
- LMF1 (lipase maturation factor 1)
- ASPM (assembly factor for spindle microtubules)
- KIF1B (kinesin family member 1B)
- PIGU (phosphatidylinositol glycan anchor biosynthesis class U)
- RNASEH1 (ribonuclease H1)
- NGFR (nerve growth factor receptor)
- APOB (apolipoprotein B)
- C6orf89 (chromosome 6 open reading frame 89)
- ZFAND2A (zinc finger AN1-type containing 2A)
- VSIR (V-set immunoregulatory receptor)
- GNG12 (G protein subunit gamma 12)

Gene set: Mifepristone
Link: https://pubchem.ncbi.nlm.nih.gov/compound/55245
